CPC013 A549 6H-np-007374-10.0
Homo sapiens, Enrichr library LINCS L1000 Chem Pert

Set type: genes differentially expressed after treatment with a drug or compound
Resource: https://clue.io/

Up-regulated or higher (72):
ADGRB1, ADGRB3, AFM, AIMP2, ALDH6A1, AMZ2, AOAH, AP3S2, ARL3, ATAT1, ATF4, ATP5PD, ATP6V0C, BAHD1, BIN1, BLNK, BLOC1S1, BRD4, CALCB, CALM1, CASP6, CCDC85B, CCL19, CCL5, CCN2,
CCR9, CD55, CDH2, CDK10, CEP83, CHD3, CHEK2, CLDN18, CLPP, CLSPN, CRNN, CRYGA, CRYZL1, CTNND1, CUL3, DAP, DENR, DHRS12, DNAH3, ECEL1, EIF3M, EIF4E2, EPS8, ESRRA, EXOC3,
FANCI, FUBP1, GABRR2, GPATCH8, GYS1, H4C4, HARS1, HESX1, HGF, HLA-DRA, HNRNPH2, IL13RA1, IPO13, KDELR2, LINC01565, LRPAP1, MAN2B1, MAST2, NPBWR2, PCK2, SLC25A46, SOX11

Down-regulated or lower (107):
- ABCA5 (ATP binding cassette subfamily A member 5)
- ABCA6 (ATP binding cassette subfamily A member 6)
- ADCY9 (adenylate cyclase 9)
- ANK1 (ankyrin 1)
- API5 (apoptosis inhibitor 5)
- ARL2BP (ARF like GTPase 2 binding protein)
- ATF1 (activating transcription factor 1)
- B9D2 (B9 domain containing 2)
- BCAR3 (BCAR3 adaptor protein, NSP family member)
- BMERB1 (bMERB domain containing 1)
- BNIP3 (BCL2 interacting protein 3)
- CA14 (carbonic anhydrase 14)
- CALU (calumenin)
- CASP1 (caspase 1)
- CCNB1 (cyclin B1)
- CDC42 (cell division cycle 42)
- COCH (cochlin)
- CRK (CRK proto-oncogene, adaptor protein)
- CTBP2 (C-terminal binding protein 2)
- CTTN (cortactin)
- CUL9 (cullin 9)
- CXCL2 (C-X-C motif chemokine ligand 2)
- CXCR5 (C-X-C motif chemokine receptor 5)
- DDX27 (DEAD-box helicase 27)
- DIMT1 (DIM1 rRNA methyltransferase and ribosome maturation factor)
- DLEC1 (DLEC1 cilia and flagella associated protein)
- DMAC2 (distal membrane arm assembly component 2)
- DTNA (dystrobrevin alpha)
- DTX2 (deltex E3 ubiquitin ligase 2)
- FZD9 (frizzled class receptor 9)
- GAPDH (glyceraldehyde-3-phosphate dehydrogenase)
- GFAP (glial fibrillary acidic protein)
- GRM4 (glutamate metabotropic receptor 4)
- HAVCR1 (hepatitis A virus cellular receptor 1)
- HOXB8 (homeobox B8)
- HSPG2 (heparan sulfate proteoglycan 2)
- HUNK (hormonally up-regulated Neu-associated kinase)
- HUS1 (HUS1 checkpoint clamp component)
- IBTK (inhibitor of Bruton tyrosine kinase)
- IDH3B (isocitrate dehydrogenase (NAD(+)) 3 non-catalytic subunit beta)
- IER3IP1 (immediate early response 3 interacting protein 1)
- IFT81 (intraflagellar transport 81)
- IL22RA1 (interleukin 22 receptor subunit alpha 1)
- IMPDH1 (inosine monophosphate dehydrogenase 1)
- INPP4A (inositol polyphosphate-4-phosphatase type I A)
- IRF5 (interferon regulatory factor 5)
- ITCH (itchy E3 ubiquitin protein ligase)
- ITGA2B (integrin subunit alpha 2b)
- KCND3 (potassium voltage-gated channel subfamily D member 3)
- KDM2A (lysine demethylase 2A)
- KIF5C (kinesin family member 5C)
- KLHL26 (kelch like family member 26)
- L1CAM (L1 cell adhesion molecule)
- LAG3 (lymphocyte activating 3)
- LAMB4 (laminin subunit beta 4)
- LAX1 (lymphocyte transmembrane adaptor 1)
- LHCGR (luteinizing hormone/choriogonadotropin receptor)
- LILRB3 (leukocyte immunoglobulin like receptor B3)
- MLN (motilin)
- MRPL24 (mitochondrial ribosomal protein L24)
- MYO10 (myosin X)
- NAV2 (neuron navigator 2)
- NMT1 (N-myristoyltransferase 1)
- NOX4 (NADPH oxidase 4)
- NOX5 (NADPH oxidase 5)
- NPAS1 (neuronal PAS domain protein 1)
- NPHS1 (NPHS1 adhesion molecule, nephrin)
- NPM1 (nucleophosmin 1)
- NPM3 (nucleophosmin/nucleoplasmin 3)
- NPY (neuropeptide Y)
- NR2E3 (nuclear receptor subfamily 2 group E member 3)
- NR4A2 (nuclear receptor subfamily 4 group A member 2)
- NR4A3 (nuclear receptor subfamily 4 group A member 3)
- NRG1 (neuregulin 1)
- NRP1 (neuropilin 1)
- NRXN2 (neurexin 2)
- NRXN3 (neurexin 3)
- NSUN6 (NOP2/Sun RNA methyltransferase 6)
- NUSAP1 (nucleolar and spindle associated protein 1)
- OPRM1 (opioid receptor mu 1)
- PATJ (PATJ crumbs cell polarity complex component)
- PGRMC1 (progesterone receptor membrane component 1)
- PLXNB2 (plexin B2)
- PMS2P5 (PMS1 homolog 2, mismatch repair system component pseudogene 5)
- PPFIBP2 (PPFIB scaffold protein 2)
- PPIA (peptidylprolyl isomerase A)
- PRDM2 (PR/SET domain 2)
- PRDM5 (PR/SET domain 5)
- PRKD3 (protein kinase D3)
- PRPF4 (pre-mRNA splicing tri-snRNP complex factor PRPF4)
- PSG1 (pregnancy specific beta-1-glycoprotein 1)
- PTMA (prothymosin alpha)
- PTPN22 (protein tyrosine phosphatase non-receptor type 22)
- PTPRC (protein tyrosine phosphatase receptor type C)
- RRAGA (Ras related GTP binding A)
- SEC61A2 (SEC61 translocon subunit alpha 2)
- SHTN1 (shootin 1)
- SNTB2 (syntrophin beta 2)
- SYNRG (synergin gamma)
- TCF12 (transcription factor 12)
- TCFL5 (transcription factor like 5)
- USP7 (ubiquitin specific peptidase 7)
- WDR7 (WD repeat domain 7)
- WFDC8 (WAP four-disulfide core domain 8)
- YRDC (yrdC N6-threonylcarbamoyltransferase domain containing)
- ZNF821 (zinc finger protein 821)
- ZRSR2 (zinc finger CCCH-type, RNA binding motif and serine/arginine rich 2)
